Organism: Homo sapiens
Source: Harmonizome dataset LINCS L1000 CMAP Signatures of Differentially Expressed Genes for Small Molecules
Set type: small molecule perturbation
Association: gene-small molecule associations by differential expression of gene following small molecule perturbation
Measurement: gene expression by L1000 assay

Increased expression (89):
VPS72, ARHGEF2, MMP9, CEMIP, NT5E, SLC7A11, CHI3L1, CD40, 1060P11.3, PMAIP1, MSLN, CBS, CD52, NIBAN1, AARS1, SNX13, SSPN, A2M, ASS1, CARS1, DNMT3A, IFRD1, TRIB3, EREG, PSMF1,
JAG1, MARS1, DENND1B, TCEA1, FKBP4, FXYD6, ARNT2, SHB, RAP1GAP2, WARS1, DDIT3, CRABP1, TNFSF4, CHAC1, CLIC5, CDKN1A, UPP1, HMOX1, RGCC, CEBPG, COL8A2, SLC38A1, VEGFA, AZGP1, SLCO3A1,
BCL6, HSPA6, APBB2, CEBPB, TESK1, CA2, PSAT1, PHGDH, AMDHD2, COL10A1, AREG, DIPK1A, IGFBP2, MTHFD2, C1orf56, ASNS, DDIT4, CD200, KLK10, GRB7, IFNAR1, ALOX5, EEF1A2, KCNJ2, HYOU1,
MME, COL11A1, NQO1, S100P, STC2, SHMT2, SARS1, CD55, ORC1, TNFRSF21, SLC27A3, DUSP6, RPS6KA2, PTPRK

Decreased expression (114):
- ADAMTS1 (ADAM metallopeptidase with thrombospondin type 1 motif 1)
- ADI1 (acireductone dioxygenase 1)
- ALDH18A1 (aldehyde dehydrogenase 18 family member A1)
- ALDH1A3 (aldehyde dehydrogenase 1 family member A3)
- ALDOC (aldolase, fructose-bisphosphate C)
- AMACR (alpha-methylacyl-CoA racemase)
- AMD1 (adenosylmethionine decarboxylase 1)
- ATP6V0E1 (ATPase H+ transporting V0 subunit e1)
- AURKA (aurora kinase A)
- BASP1 (brain abundant membrane attached signal protein 1)
- BEX1 (brain expressed X-linked 1)
- BST2 (bone marrow stromal cell antigen 2)
- BZW1 (basic leucine zipper and W2 domains 1)
- CBR3 (carbonyl reductase 3)
- CCL2 (C-C motif chemokine ligand 2)
- CCNF (cyclin F)
- CD58 (CD58 molecule)
- CD59 (CD59 molecule (CD59 blood group))
- CD81 (CD81 molecule)
- CDH11 (cadherin 11)
- CDH2 (cadherin 2)
- CDKN1C (cyclin dependent kinase inhibitor 1C)
- COL5A1 (collagen type V alpha 1 chain)
- CTSC (cathepsin C)
- CXCL14 (C-X-C motif chemokine ligand 14)
- CYP1B1 (cytochrome P450 family 1 subfamily B member 1)
- CYTH1 (cytohesin 1)
- DEFB1 (defensin beta 1)
- DEGS1 (delta 4-desaturase, sphingolipid 1)
- DHCR24 (24-dehydrocholesterol reductase)
- EBP (EBP cholestenol delta-isomerase)
- ECI2 (enoyl-CoA delta isomerase 2)
- EDNRB (endothelin receptor type B)
- EFEMP1 (EGF-like fibulin extracellular matrix protein 1)
- ENC1 (ectodermal-neural cortex 1)
- F2R (coagulation factor II thrombin receptor)
- FBLN1 (fibulin 1)
- GADD45B (growth arrest and DNA damage inducible beta)
- GEM (GTP binding protein overexpressed in skeletal muscle)
- GPX3 (glutathione peroxidase 3)
- GSTA4 (glutathione S-transferase alpha 4)
- HACD2 (3-hydroxyacyl-CoA dehydratase 2)
- HEXIM1 (HEXIM P-TEFb complex subunit 1)
- HMGCS1 (3-hydroxy-3-methylglutaryl-CoA synthase 1)
- HOXA5 (homeobox A5)
- HOXC6 (homeobox C6)
- HSPB8 (heat shock protein family B (small) member 8)
- IDI1 (isopentenyl-diphosphate delta isomerase 1)
- IFIT1 (interferon induced protein with tetratricopeptide repeats 1)
- IGFBP3 (insulin like growth factor binding protein 3)
- IGFBP4 (insulin like growth factor binding protein 4)
- IGSF3 (immunoglobulin superfamily member 3)
- IL6ST (interleukin 6 cytokine family signal transducer)
- INSIG1 (insulin induced gene 1)
- IQGAP2 (IQ motif containing GTPase activating protein 2)
- JARID2 (jumonji and AT-rich interaction domain containing 2)
- KDELR2 (KDEL endoplasmic reticulum protein retention receptor 2)
- KIF20A (kinesin family member 20A)
- KRT10 (keratin 10)
- LAGE3 (L antigen family member 3)
- LAMP5 (lysosome associated membrane protein 5)
- LDLR (low density lipoprotein receptor)
- LGR4 (leucine rich repeat containing G protein-coupled receptor 4)
- LIPG (lipase G, endothelial type)
- LOXL1 (lysyl oxidase like 1)
- MARCKS (myristoylated alanine rich protein kinase C substrate)
- MARCKSL1 (MARCKS like 1)
- MATN2 (matrilin 2)
- MEIS1 (Meis homeobox 1)
- MSMO1 (methylsterol monooxygenase 1)
- MYLIP (myosin regulatory light chain interacting protein)
- MYLK (myosin light chain kinase)
- NAV3 (neuron navigator 3)
- NPY (neuropeptide Y)
- PDZK1IP1 (PDZK1 interacting protein 1)
- PEBP1 (phosphatidylethanolamine binding protein 1)
- PGM1 (phosphoglucomutase 1)
- PLP1 (proteolipid protein 1)
- PPP1CA (protein phosphatase 1 catalytic subunit alpha)
- PRSS23 (serine protease 23)
- PSMD10 (proteasome 26S subunit, non-ATPase 10)
- PTCH1 (patched 1)
- PTP4A2 (protein tyrosine phosphatase 4A2)
- RAB9A (RAB9A, member RAS oncogene family)
- RHOB (ras homolog family member B)
- RNF167 (ring finger protein 167)
- RPL37A (ribosomal protein L37a)
- S100A10 (S100 calcium binding protein A10)
- S100A7 (S100 calcium binding protein A7)
- SCD (stearoyl-CoA desaturase)
- SERPINE2 (serpin family E member 2)
- SFN (stratifin)
- SKP1 (S-phase kinase associated protein 1)
- SLC16A4 (solute carrier family 16 member 4)
- SLC26A2 (solute carrier family 26 member 2)
- SLIT2 (slit guidance ligand 2)
- SMS (spermine synthase)
- SORD (sorbitol dehydrogenase)
- SOX4 (SRY-box transcription factor 4)
- SQLE (squalene epoxidase)
- STMN1 (stathmin 1)
- TFF3 (trefoil factor 3)
- TGFBR2 (transforming growth factor beta receptor 2)
- TIMP3 (TIMP metallopeptidase inhibitor 3)
- TLE1 (TLE family member 1, transcriptional corepressor)
- TM7SF2 (transmembrane 7 superfamily member 2)
- TMEM14A (transmembrane protein 14A)
- TMEM45A (transmembrane protein 45A)
- TNC (tenascin C)
- TSPAN8 (tetraspanin 8)
- TUBB (tubulin beta class I)
- TUBB2A (tubulin beta 2A class IIa)
- ZCCHC24 (zinc finger CCHC-type containing 24)
- ZMIZ1 (zinc finger MIZ-type containing 1)

Gene set: BRD-K64642496_-666_HA1E_24.0_h_40.0_um
